ZDHHC23
Homo sapiens, CM4AI KOLF21J CRISPRi Gene Perturbation Atlas, Harmonizome

Up-regulated genes (245):
ADRB3, AKR1A1, ALDH1A1, ALX1, ANKRD52, ANO4, APOL1, ARL5C, ARMH2, ARSH, ASB12, ASXL3, AWAT1, BARHL1, BCAT1, C11orf91, C13orf46, C15orf61, C1QL3, C3orf80, C6, C9orf78, CA9, CARD6, CCN5,
CCNI, CD177, CD2, CD34, CD48, CDH10, CEBPD, CFAP184, CFB, CHRDL2, CIMAP1A, CIST1, CLCA4, CLTB, CNTFR, COL6A5, CORO6, CPLANE2, CRHBP, CTAG2, CTSS, CXCR5, CYP2E1, CYP3A4, CYP3A43,
DAO, DCC, DCST1, DGCR6, DMRT1, DNAJC22, DOK7, DRC7, DRD2, DUSP13B, EGR1, ELMO3, EN1, EPCIP, EQTN, ERAL1, ERCC6L2, FAM135B, FAM153A, FAM180A, FAM187B, FHAD1, FHL5, FNDC1, FOSB,
FOXC1, FOXP3, FPR1, GAL, GALP, GFRA3, GGACT, GID4, GMNC, GNAT3, GOLGA6C, GOLGA8K, GOLPH3L, GPR153, GPR78, GRAP, GRAP2, GREM1, GSTT4, HAS1, HEPN1, HIP1, HIP1R, HLA-DMB, IFIT1B,
IFITM10, IL17B, IL19, IL33, IL36R, IL5, IQCB1, ITGB2, ITIH2, IZUMO4, KAT5, KIAA0319L, KLHL35, KLK11, KLK3, KRT17, LGALS14, LHFPL7, LIX1, LRRC28, LRRC32, LRRC38, LST1, LTB, MAGED4,
MAJIN, MAP3K7, MGAM, MNAT1, MORN4, MRPL21, MS4A18, MUC13, MUC19, MYPN, NAPG, NBR1, NDFIP1, NEMF, NIP7, NLRC3, NOBOX, NOC4L, NOVA1, NPBWR1, NPM3, NPR3, NR1I3, NTF4, OIT3,
OPRL1, OR3A1, OR52E5, OR52K1, ORM2, OTOP2, P2RX2, P2RX6, PABPC1L2B, PABPC4L, PABPN1, PAGE2B, PAX7, PCDHAC1, PCDHB6, PCDHGB5, PDILT, PEAK3, PGAM4, PITX1, PLCXD2, PNLIPRP3, PNPLA1, POTEA, POU3F2,
PPM1K, PPWD1, PRCD, PRDM7, PRDX1, PROZ, PRRC2C, PTK6, RASL12, RIIAD1, RNF227, RNF39, RPL22L1, RPS19, RSPH6A, S100A1, S100A5, SAMD14, SEC31A, SERPINB11, SERPINB7, SERTM2, SIGLEC16, SLC17A3, SLC25A31,
SLC25A53, SLC26A9, SLC2A6, SLC38A3, SLC4A1, SLC51B, SLC9A3, SLCO2B1, SNRPF, SPDYC, SPEF1, SRSF8, STING1, TAS2R19, TAS2R31, TBC1D7-LOC100130357, TEDC1, TEX46, TGIF2, THEM5, TMEM167A, TMEM176B, TMEM229A, TMEM255A, TMOD2,
TMPRSS4, TNXB, TPPP2, TPTE, TRAF3IP3, TRIM55, TRMT13, TSSK4, TST, TTC36, TYRP1, UBA7, UGT1A8, USP29, VWA3A, WDR7, ZACN, ZBTB2, ZNF217, ZNF701
